STK36 knockdown 96h HCC515
Homo sapiens, Enrichr library L1000 Kinase and GPCR Perturbations

Set type: genes differentially expressed after knockdown, knockout, mutation or overexpression of the named gene
Resource: https://clue.io/

Up-regulated or higher (300):
FASN EXOC2 FBXO4 MAGEB4 C2CD2L HSF2BP MAGIX H4C4 TRPM4 TTLL5 SPATA31F2P DNPEP SETX SNHG3 TOPORS DGCR8 ZNF467 ARHGAP28 TUBGCP5 PACC1 PMCHL1 LLPH ACO1 OR3A2 GOLGA8A
AMOT CUL2 CLCC1 NDUFB7 OR1F2P PRDM9 SARDH ZNF234 P2RX7 HSPA1A PLXNA1 ASB4 MOG TMEM268 SGCD NINJ1 TCTN3 MED20 TDRD3 HJURP CFAP298 HS3ST3B1 AMIGO2 TNIP3 PSD4
ZPR1P1 NOL6 ATP8A2 ARFGAP1 LIMK1 JPH3 PAX3 PSMD9 SRSF6 LHX1 NDUFAF5 TSN MSH4 ZC2HC1A NIPAL3 DMP1 EXOG TRPS1 MEOX2 PVT1 NXT1 AP4E1 ZSCAN5A GRM3 RPA2
SLC6A16 GPLD1 ZNF667 SEC24B PLSCR2 NLE1 GNL3 FARSA OCLM ZNF480 SH2B1 IFNA6 RAB9BP1 KIF25-AS1 DNAAF5 RPS14 NRXN3 RREB1 TIMM8A ZNF702P HARS2 INVS ZNF81 USP49 FBXO21
SOX5 FDPS DNAJC16 GUCY2D DESI2 CEP83 FEZ2 MEF2A ZNF780B CIAO1 GNLY COL8A1 CDR1 EHD3 DKFZP434C153 TNMD MRPL22 B3GALT1 RAB3GAP2 FASTKD3 QTMAN POFUT2 SPTLC1 RAD23A PIP4K2B
ADAM3A PTRH2 CYB5R4 MMS19 SPATA1 RAB14 KLHL12 CDH12 PFKL MTSS2 LZTR1 EXOC6B CDY1 ATP6V1C1 OAZ3 TESK1 MBTPS1 CAV1 QTGAL TRPM3 SAXO6 DCLRE1C TBC1D2 TXNDC9 ACOXL
TBX1 SNCA RLN1 NRDE2 ADARB1 FAM174B GDPD5 PLXNC1 HOPX LPCAT4 CACNA1G CD44 HCG4 MUL1 PGAP3 SAFB ZCCHC14 BMP3 CAPN10 PAGR1 MIEF1 OTUD7B COPG1 DCTPP1 LOC100093698
STAP2 VPS45 PTTG2 IL4R CWF19L1 CC2D1A IDE ENTPD3 TROAP CFAP46 TMEM39A SUV39H2 NOL9 ZKSCAN3 ODF2 TRPM1 OR7A5 RPL17 CEP162 MINDY2 S1PR4 VAMP4 SLC9A2 OTOF GH1
NAT9 SMG7-AS1 COPA ZNF623 BNC1 SPIDR IKBKE CEP170 FKBP15 GRM5 MYO5A NCOR1 BMP8B AKAP4 POU3F3 SLC45A2 ATF6 EI24 MTO1 RIPK1 URB1 TNP2 RWDD3 POLDIP3 PCDH11X
KDM4C GFM1 HES2 TAS2R7 NKAPD1 ID2B SPACA1 CCAR2 ANKMY1 CYP2U1 MTNR1A MST1R HMG20B RUNX1 TAB1 PABPC4 UPK1A RC3H2 USH2A PRX USP14 NUP160 XYLB CENPT NEUROG1
CHML ATP6V1E1 DPY19L4 HGFAC POLR1F RNF185 IL9 ZNF214 KIR3DL1 SCN4A MICA SOX1 ELAC1 NKX2-2 NOP16 CATR1 FKBP1A HDGFL3 TAS2R9 KLHL1 ASMT ZNF215 LPP GID4 TPD52L2
FOXD3 WDR73 RAD21L1 TTTY2 INSIG1 PDCD6 SGCB ATF6B ANGEL2 DPF3 NR2E3 SUOX ZNF446 TCHH DMTF1 IL17A FRAS1 LIMA1 KANK3 ZNF41 MGAT5 FAM114A1 DNAJA3 RFXAP SUN1

Down-regulated or lower (300):
CACNB1, TMEFF1, SERPINA6, ZNRF4, UCHL3, CCDC106, APPBP2, DYRK1A, EXTL1, DPH2, CPA2, TUBB2A, MOSPD3, ZNF804A, CROT, ABCC1, CUZD1, DBH, TRIM46, RBM26, GUCY1A1, GDF15, UBOX5, SLC25A30, PLCG1,
CDT1, RPL23A, OGG1, ZNF184, MTCH2, TTLL7, ALDH2, KIF21B, ELF4, PSMD11, RPL39L, SDF4, SIAH1, JMJD6, SLC7A8, AP4M1, OTC, CLIC1, VGLL4, YIPF2, RPL27, NR1D2, PLCL2, RIN3, POMT1,
IFNA7, WLS, GML, ZCCHC10, CARD10, LINC03124, LGALS4, CNTLN, DNMBP, RPL23AP53, CHRNA3, TIMM10, GSTM5, PC, RPS23, OR12D2, SETD4, FGF23, ZDHHC6, PNMA2, RARG, CFL1, CHCHD3, DMBT1, NFKBIL1,
MYDGF, TTK, PLEKHM2, DPEP3, SNTB1, TMEM87A, YAF2, TOR3A, LOC157562, ZNF208, CCDC30, RUNX2, BICRA, PANK2, RIPK4, P2RX6, C1QL1, SENP2, RAB5A, SLC6A2, ZFHX2, GRM7, ZNF606, ADAM20, TRGV5,
NTN1, RRH, SRGAP3, FAM120C, CRYGC, TYW1, SOX21, AMBRA1, TUBA1A, WRNIP1, MED16, DNAJC8, INTS5, PYHIN1, ZNF428, EIPR1, CLDN18, ATP8B2, SLC17A4, SMR3A, KRT37, SERPINB5, COL13A1, PHKG1, DLX4,
SMAD6, LOC441204, EGFR, NETO2, PGCKA1, RPL41, FSCN3, EFNA5, EIF4E2, NUP88, CLDN4, RGS16, TIMM22, PFKFB1, WDR59, CRB1, PADI1, GAST, CFAP70, TNFAIP8, U2AF1, MAFK, IHH, YKT6, LY6G6E,
EDC3, NDUFA13, TYRO3, CYP7B1, TSPAN15, PPM1D, LILRP2, CNTNAP2, TSPAN12, TES, PTOV1, GDF5, C11orf24, KDM4D, RP2, RPS18, PRDM16, REG1CP, IFNA10, ZNF197, PRIM1, CBX2, GPR173, C2CD5, DRC4,
KCNB2, RNF126, CORO2B, AP4S1, CDKN2A, CYLC1, MGC2752, NDUFV1, DPAGT1, RPLP1, AVPR1B, GABRA5, PRKG2, KRT34, AGFG2, RPL9, ASCL3, TCP10L3, TMEM134, SRF, GCN1, ECE2, ASIC1, CYP2C9, DCUN1D4,
MMP27, MNMIP1, MIS12, CNGB3, RPL39, FBLN2, MARCO, SLC2A3, ZKSCAN4, MYCNOS, PNLIPRP1, DBF4B, MTRF1L, RPSA, CCZ1B, PML, RSPH6A, EEF1A1, SZRD1, EML1, KRT8P12, PDIA5, EIF1B, VN1R1, GATA3,
TNR, RRAGA, KIAA0408, TBC1D10B, PJA1, NKAIN1, NRAS, LOC100506571, ITPKB, TRAF6, ATP6V0A1, HIVEP3, ELOB, NFS1, EXT2, POLR2C, PPP1CA, CLDN8, ZNF695, EPHA1, DBNDD1, MAEA, UCN, NOS1AP, ARRB1,
PCSK6, BAIAP2, TRAPPC8, ACKR2, SSX2IP, PSG11, POLR3D, RFC1, PLIN2, RNF34, PNPLA6, SPR, IER3, BMP1, C13ORF41, DNAAF1, MAPK8IP1, PLEKHH3, MACROH2A1, GRB10, SYMPK, SCRT1, POLA1, ARF5, NPBWR2,
NUDC, SIRT3, DNAJA4, IGF2R, RNASE1, SOD3, MCOLN1, GPT, HDAC3, LY6G6C, NUP188, ZNF358, NONO, GGA3, FAIM2, PDLIM1, ARID4B, CAPN2, CEP41, ALLC, GLRA1, NUCB2, FNDC3B, GIMAP6, MS4A5
